Gene set: AC-55-GO91_10uM
Species: Homo sapiens
Database: Harmonizome dataset NIBR DRUG-seq U2OS MoA Box Gene Expression Profiles
Description: Dose=10uM, Acetamide, N-[5-[3-(1H-imidazol-1-YL)-4-(methylsulfonyl)phenyl]-4-methyl-2-thiazolyl]-, lipid kinase inhibitor;Phosphatidylinositol 3-Kinase (PI3K) Inhibitors targeting PIK3CG (Novartis, 53429448)
Link: https://pubchem.ncbi.nlm.nih.gov/compound/53429448
Set type: drug perturbation
Association: gene-drug perturbation associations by differential expression of gene following drug perturbation
Measurement: gene expression by RNA-seq

Increased expression (166):
RPL13A, MT2A, RPL18, MRPL13, RPLP1, TIMP1, RPS3, RPL18A, RPL28, NNMT, CST3, C19orf33, C12orf57, MZT2B, MZT2A, RPS19, RPLP2, RPL37, RPS5, RPS18, RPS21, SERF2, RPL38, TSTD1, RPL41,
RPL19, RPL35A, RPL36, MT1E, VPS28, RPS15, RPS29, RPS10, RPS9, DNPH1, TMSB10, RPL15, RPL32, SELENOW, COX6B1, TXNRD2, NPC2, TGM2, ABHD14A-ACY1, KISS1, RPS27, RPS16, TIMM17B, ETV4, RACK1,
MCRIP1, RPL37A, YDJC, ITGB5, RPL7A, RPL29, APRT, RPL27A, LY6E, MICOS13, MCM4, GPX4, RPL31, OST4, COX5B, LRRC75A, GRN, BEX2, FAU, RPS28, HMGA1, NDUFA3, C5orf46, NT5C, CLPTM1L,
POLR2I, SSR4, C6orf15, GADD45B, IL18, ATP5MC2, SLC25A6, FAAP20, CISD3, RPL10A, RPS11, BLOC1S1, PMEPA1, MUC12, RPLP0, UBALD2, CATSPER1, FUOM, RPL34, MAF1, CCN2, ROMO1, TMEM141, RPL39, RPS26,
TSPO, COX8A, MAGED2, MFSD2B, PYCR1, CENPX, KRT17, MPG, RPL26, GAS6, IER3, TAGLN, RPS13, TMEM258, ARL2, NENF, MDK, PHPT1, EXOSC5, RPL35, RPL22L1, RPL12, IFRD2, PAXX, GSDMD,
DMKN, ETHE1, NOP53, SMDT1, HCFC1R1, COMMD4, RXRB, NPDC1, CSRP1, DNPEP, IFI27L2, SHARPIN, MAST4, DPM3, MCM7, S100A13, SUMF2, RPL27, C8orf82, FES, PHB2, KXD1, IFITM2, FAM89B, ECI1,
NUBP2, TNFRSF12A, GRHPR, RABAC1, TRMU, TMEM54, SCAND1, CCDC85B, SURF1, S100A6, SSNA1, TMEM134, BCL7C, PCSK1N, CD151, NDUFA13

Decreased expression (36):
DDIT4, SCD, MAGED1, PGK1, UBAC1, PDLIM1, MTHFD2, RAB7B, LDHA, SRSF9, RBFOX2, SOAT2, SERPINH1, PCLAF, ARL6IP1, URGCP-MRPS24, PRRC2C, TPI1, PPA1, EID1, PITX2, BIRC5, CDKN3, CDK2AP1, GSTM4,
TFRC, RPL26L1, TPST2, TUBB2A, DAG1, PHGDH, NFKBIA, RRM2, PFKM, TMSB4X, SNN
